Organism: Homo sapiens
Source: Harmonizome dataset CMAP Signatures of Differentially Expressed Genes for Small Molecules
Set type: small molecule perturbation
Association: gene-small molecule associations by differential expression of gene following small molecule perturbation
Measurement: gene expression by microarray

Increased expression (100):
- ABCB1 (ATP binding cassette subfamily B member 1)
- ACO2 (aconitase 2)
- ATP1A3 (ATPase Na+/K+ transporting subunit alpha 3)
- BAIAP3 (BAI1 associated protein 3)
- BIN1 (bridging integrator 1)
- BLK (BLK proto-oncogene, Src family tyrosine kinase)
- BTRC (beta-transducin repeat containing E3 ubiquitin protein ligase)
- C8A (complement C8 alpha chain)
- CACNG1 (calcium voltage-gated channel auxiliary subunit gamma 1)
- CALCR (calcitonin receptor)
- CALD1 (caldesmon 1)
- CAMK2N1 (calcium/calmodulin dependent protein kinase II inhibitor 1)
- CD59 (CD59 molecule (CD59 blood group))
- CD68 (CD68 molecule)
- CD8B (CD8 subunit beta)
- CDH6 (cadherin 6)
- CDK5R2 (cyclin dependent kinase 5 regulatory subunit 2)
- CDX1 (caudal type homeobox 1)
- CFTR (CF transmembrane conductance regulator)
- CLEC3B (C-type lectin domain family 3 member B)
- CMKLR2 (chemerin chemokine-like receptor 2)
- CYFIP2 (cytoplasmic FMR1 interacting protein 2)
- CYP2D6 (cytochrome P450 family 2 subfamily D member 6 (gene/pseudogene))
- DGKQ (diacylglycerol kinase theta)
- DLGAP1 (DLG associated protein 1)
- DNAH3 (dynein axonemal heavy chain 3)
- DPT (dermatopontin)
- ENPEP (glutamyl aminopeptidase)
- EPS15L1 (epidermal growth factor receptor pathway substrate 15 like 1)
- FBP1 (fructose-bisphosphatase 1)
- FLJ11292
- FUBP1 (far upstream element binding protein 1)
- GAD1 (glutamate decarboxylase 1)
- GAD2 (glutamate decarboxylase 2)
- GALR2 (galanin receptor 2)
- GULP1 (GULP PTB domain containing engulfment adaptor 1)
- H2AC14 (H2A clustered histone 14)
- H2BC11 (H2B clustered histone 11)
- HOXA4 (homeobox A4)
- HOXC4 (homeobox C4)
- IGHM (immunoglobulin heavy constant mu)
- IKZF4 (IKAROS family zinc finger 4)
- IL1RAPL2 (interleukin 1 receptor accessory protein like 2)
- KCNJ3 (potassium inwardly rectifying channel subfamily J member 3)
- KCNK10 (potassium two pore domain channel subfamily K member 10)
- KLHL23 (kelch like family member 23)
- KRT85 (keratin 85)
- LBX1 (ladybird homeobox 1)
- LIMS2 (LIM zinc finger domain containing 2)
- MARCKS (myristoylated alanine rich protein kinase C substrate)
- MGC2889 (uncharacterized protein MGC2889)
- MISP (mitotic spindle positioning)
- NLRP1 (NLR family pyrin domain containing 1)
- NPR1 (natriuretic peptide receptor 1)
- NR2F1 (nuclear receptor subfamily 2 group F member 1)
- OR1G1 (olfactory receptor family 1 subfamily G member 1)
- PDLIM4 (PDZ and LIM domain 4)
- PHLDA1 (pleckstrin homology like domain family A member 1)
- PKIA (cAMP-dependent protein kinase inhibitor alpha)
- PLCB1 (phospholipase C beta 1)
- PLSCR3 (phospholipid scramblase 3)
- POU6F2 (POU class 6 homeobox 2)
- PRB1 (proline rich protein BstNI subfamily 1)
- PRELP (proline and arginine rich end leucine rich repeat protein)
- PRORP (protein only RNase P catalytic subunit)
- RAP1GAP (RAP1 GTPase activating protein)
- RB1 (RB transcriptional corepressor 1)
- RGS6 (regulator of G protein signaling 6)
- RIMS2 (regulating synaptic membrane exocytosis 2)
- ROCK2 (Rho associated coiled-coil containing protein kinase 2)
- RPL23AP32 (ribosomal protein L23a pseudogene 32)
- RUNX1 (RUNX family transcription factor 1)
- SCNN1A (sodium channel epithelial 1 subunit alpha)
- SERPINB13 (serpin family B member 13)
- SIGLEC1 (sialic acid binding Ig like lectin 1)
- SLC28A3 (solute carrier family 28 member 3)
- SLC34A1 (solute carrier family 34 member 1)
- SLC67A1-AS (SLC67A1 antisense RNA)
- SLC6A1 (solute carrier family 6 member 1)
- SLCO1A2 (solute carrier organic anion transporter family member 1A2)
- SLN (sarcolipin)
- SOX2 (SRY-box transcription factor 2)
- SPINK5 (serine peptidase inhibitor Kazal type 5)
- SSTR5 (somatostatin receptor 5)
- STS (steroid sulfatase)
- TAGLN3 (transgelin 3)
- TBX1 (T-box transcription factor 1)
- TCP11L1 (t-complex 11 like 1)
- TEF (TEF transcription factor, PAR bZIP family member)
- TFAP2B (transcription factor AP-2 beta)
- THPO (thrombopoietin)
- TMPRSS15 (transmembrane serine protease 15)
- TRD (T cell receptor delta locus)
- TRIM31 (tripartite motif containing 31)
- TTC38 (tetratricopeptide repeat domain 38)
- USP27X (ubiquitin specific peptidase 27 X-linked)
- VCL (vinculin)
- ZBTB16 (zinc finger and BTB domain containing 16)
- ZCCHC4 (zinc finger CCHC-type containing 4)
- ZNF639 (zinc finger protein 639)

Decreased expression (98):
PDP1, NIP7, TIMM50, RHOBTB1, ZHX2, ADAMTS1, KATNBL1, APOBR, NTSR1, SLC12A9, PGM3, KIF23, NMRK1, SLC15A3, PLA2G15, BCORL1, DIP2A, MOCOS, KIF1B, PTCD2, KPNA4, SLC9A8, INPP5E, IRAK4, VILL,
PRMT7, VCPKMT, GUSBP3, LILRB4, GSTCD, HAUS6, HIRA, LIN7A, CLN6, DENND4A, RECQL4, C21orf91, LMAN1, FAM216A, ZNF227, TMEM131L, COL4A2, LRIG2, RSAD1, CD101, SIGIRR, ZNF573, RUSC2, CHAC1, BPNT2,
DOLPP1, UNC93B1, ARHGEF1, ZNF721, IFT56, NABP2, BRIP1, RARS1, RPL13P5, LINC00339, CFAP44, C8orf44, MTFR1, MINDY3, SNRPN, PCYOX1, SFXN1, JMJD4, DGAT1, PDZD7, SPATA7, TSSC4, ZNF551, GNL2, ZC3H3,
PIGK, ZNF32, SERTAD3, TRAIP, STIM1, ZNF8, VPS54, ERAP2, BBOF1, RUVBL1, PLA2G12A, KCNA3, SPR, LZTR1, RNF31, NAGPA, ZNF141, ULK1, RABAC1, RPL23AP7, PIM2, DEF8, LTBR

Gene set: skimmianine-2504
